Organism: Homo sapiens
Source: Enrichr library L1000 Kinase and GPCR Perturbations
Set type: genes differentially expressed after knockdown, knockout, mutation or overexpression of the named gene
Resource: https://clue.io/

Up-regulated or higher (300):
HERC4 THRA SF3B1 HUWE1 CNKSR1 PHF2 TRIP11 ATOH1 MAGEB3 PNISR XIAP MC2R DFFB SPTBN4 LUC7L3 PTPRH CCDC93 RSRC2 MASP2 KCNJ6 MAP6D1 CLUH BAIAP2L2 ENOX2 LGALS13
ITSN2 BAZ2A MINK1 CLK4 GOLGB1 FBXL18 ZKSCAN1 CCNT2 FBXL6 STXBP5L OTUB1 SCRN3 MTERF4 DICER1 FBXO46 AFG2B FASTKD4 CCNL1 RNF103 MYF5 USP34 EXOSC1 ZBTB7A DGKA HS6ST1
LFNG RNF40 C3orf36 EPM2A IRF2BP1 OTOF ATG13 TRIM48 CHEK1 PACS1 ATG2A DUSP14 TRMU KDM6A NDST2 CACFD1 RBM6 SIK2 PKD1 GNAT3 ANGEL1 PHF3 VPS13C CEP350 UBR2
GNAT1 MFNG RBBP6 GP2 CAMTA2 CLDN14 SART3 ASXL1 TUG1 NFX1 EML2 HYDIN ULK1 OGT IDUA FOLR3 MAP7 FZD1 USP2 WNT6 DENND6B RMND5A PUM1 ZC3H7B VAC14
STUB1 BRWD1 BAZ2B MAN2C1 C6orf47 PTPN1 LATS1 FBXL8 PSEN1 TSR3 ZC3H11A LIG4 BMP3 RPS28 PLEKHG6 PRP4K RAD52 TJP1 CEP290 PRPF38B TIPARP CEP68 AFDN GATB FBXW10B
DIAPH2-AS1 ADAMTSL2 JAK3 SCNN1D MSL2 CYP2U1 BRS3 ARL4C ZNF3 OR1F2P ZMIZ2 MPIG6B CAB39L MEP1B MUTYH ANKRD40CL GUCY2C CAPN15 MCF2L-AS1 RAB3GAP2 DPY19L1P1 PRY CDK5R1 CHRD DDX3X
POGLUT1 LOC389906 CDK13 LOC100287483 PRKCG MED9 GUCA2B AKAP9 UBC PCF11 PTPN21 TBC1D8 DYRK1A CNNM2 CPSF7 CSN2 GIPR SRRM1 MADD OSBP TRIM33 FN3K RPL7A STRN3 FGF21
ARHGEF7 PLXNB2 MIEF1 WNT2 ZIC4 SZT2 GRID2 KRT32 SYNRG MAP4K3 RSL1D1 NEIL1 CCL25 NUCLEOLIN FAM120A SLC22A13 RBM8A PPP2R5E MORC2 HS3ST3B1 BCAT2 MOB4 NEURL1 KAT6A HNF1A
PFKFB2 ATG2B CNGB1 TSC22D2 IL25 LINC02249 KDM4C PXN ACVR2A KCNA10 ZFYVE9 ZNF276 IL21 ASB4 ALOXE3 CATSPERB HRH3 ZNF574 B3GALT5 CDKN2AIP CHD4 LTK UBXN1 RPL3 PPIEL
RBM39 PLCB3 SLC6A9 TRMT44 ZNF227 RBM26 MSI1 KRTAP5-9 MAGEC3 AKAP17A PTPN18 LILRA5 IL23A TSC1 PEX7 ETFDH TRMT61A RPN1 RORB OLAH TSC2 SCN4A RPAP2 A1CF GPR63
NELFA CDC14A TGIF2 KHNYN RANBP10 SLC25A42 INE1 TAOK2 ABCD2 FGF3 GRIK4 SLC1A6 SPIN2A MYRF VENTXP1 MC1R CTC1 CLK2 SLC2A4 ERICH1 RPS24 PDGFB ATOSB NEU3 MTHFSD
C5AR2 DHX32 MSH4 RNF146 AMELY NCOA1 CCDC82 ZNF408 DNASE1 IL12B PSORS1C1 TOGARAM1 CHRNA10 AP3S2 N4BP1 SUPT7L GJA5 HGC6.3 TMEM74B RBFOX2 CSRNP2 ZZEF1 ZCCHC14 NPHS1 EPCAM

Down-regulated or lower (300):
RECQL4 ELP6 MRPL52 PLK4 NR6A1 ADAM20 TACC3 OPRM1 NF2 ID2B ZNF174 PRORP AKAP6 BIN3-IT1 CLIC4 ACKR5 CACNB4 TAS2R3 UBE2S TACR1 SCN10A IL11 RPL27 IRGC TRPC3
LGALS1 CBX8 CDC25C ASMT MAPK1IP1L RPL39 TREX1 BTNL2 ART4 CCNF CMKLR1 RSU1 PFDN1 LOC100130331 HTR3B AGFG2 TUSC2 CRHR2 COA1 RPL21 PURG TOP3A OGFOD2 CHRNB3 NUDT7
MTNAP1 ALDOAP2 F2RL2 NCKIPSD ATP6V1D KSR1 TAS2R16 EXOG MC5R PFKFB4 FZD8 PLA2G3 HABP4 JPT1 SGCD BUD31 NCS1 VAPB KLHL22 DZANK1 RAPGEF1 ULK4 OR7A17 DLGAP2 KCTD2
RPL32 ANTXR1 SHMT1 HTT MVK SUMO2 PADI4 NECTIN1 CEP131 PCYT1B OR52A1 CRYBA4 RPL34 ONECUT1 DRC8 CRYGC NUDT9 ZNF442 SPEF1 RPL7 BIRC5 LINC01587 IFNA2 SS18L2 ITGAE
TAF4 TDRD1 TTTY14 CNTN6 OR2J3 INKA2 PIGO C1QL1 RUNX2 EHMT1 OPN1SW CADM3 SPAM1 ATP2B3 ISG20L2 SSTR4 EYA3 MBD2 CEP152 GEMIN7 BUB1 POT1 BAIAP2 LOC51145 PRIM2
GNPDA1 ARMC7 NUP214 TKT MATN4 PPP2R3C BRAF LOC100506571 DMAC2L HCN4 GABPB1 RDH8 MRE11 NUP85 RPS27 TBCD COIL TUBA8 MRPS7 RPL14 DUSP21 TAAR3P OGFOD3 APOE SSX7
QTGAL TRMO TMCO1 UBE2O GNL3LP1 CNGB3 RPS4X MKRN2 SLC25A16 MGAT5 ATP1A3 CCT8L2 KDM4D CCNH DOLPP1 RSPH14 RASSF8 CAPN11 TFDP3 CHAF1A TLX2 SDHD POU2F2 BPNT1 FGF12
KRT19P2 NCAPH RNFT2 ZNF669 RER1 MRPL12 GGA3 CCNB2 RPL9 GARNL3 ITGB3BP RRM1 RBBP9 ABCF2 KIF22 DRICH1 PRPF18 MTHFR GALK1 BABAM1 SLC38A12 PLK1 CCHCR1 FOXP3 COL11A2
CYP20A1 RTRAF DOK1 NPY2R BTD KIAA0509 GPR45 ZFR2 PRPF4 PGP IPO9 ADAM5 THOC5 MAGEA10 MAP3K6 COTL1 ZNF816 PROP1 DELEC1 COL19A1 KRT38 DSCC1 OR3A2 KLHL29 PSME3
CCDC134 HROB MMP16 RHEB IFT122 CCDC40 CLN6 CER1 TROAP TMOD2 MED25 PACC1 GPC1 TMA7 PSMD5 LOC100507164 SCUBE3 H2BC15 PSMD8 SLC66A1 CDC23 HCRT MTMR8 CEP41 AP3B1
SCN7A TRAIP CHTOP ERC2-IT1 REEP5 MEPE NUP188 DNAJB12 MAP7D3 SCIN SHH LPAL2 SLC24A1 RPLP2 FBXL2 CDK1 CDON RECQL5 CFAP74 HPS6 GAS8-AS1 GTSE1 TEX15 LMTK2 NUBP1
NDUFA2 NR2F6 CDC20 ULBP1 DEPDC1 CHRNA6 SLC12A4 FAM66D KLHL1 CHAT OR11A1 TNNI3K CLSPN PLAA AURKB FLJ20712 ETV3 TEX13A DTYMK TUBGCP2 CHST10 FAF1 WWP2 GABRR2 ACRV1

Set: RIOK2 knockdown 96h A375
